# LJP006 MCF7 3H-BMS-345541-10

Organism: Homo sapiens
Source: Enrichr library LINCS L1000 Chem Pert
Set type: genes differentially expressed after treatment with a drug or compound
Resource: https://clue.io/

Up-regulated or higher (43):
- UCHL1 (ubiquitin C-terminal hydrolase L1)
- TGFBI (transforming growth factor beta induced)
- MT1E (metallothionein 1E)
- RUBCNL (rubicon like autophagy enhancer)
- FABP1 (fatty acid binding protein 1)
- EIF2S3 (eukaryotic translation initiation factor 2 subunit gamma)
- PRDX2 (peroxiredoxin 2)
- TPGS2 (tubulin polyglutamylase complex subunit 2)
- SLC4A4 (solute carrier family 4 member 4)
- LEPR (leptin receptor)
- NRGN (neurogranin)
- MPP1 (MAGUK p55 scaffold protein 1)
- RAC2 (Rac family small GTPase 2)
- RNASE6 (ribonuclease A family member 6)
- ME2 (malic enzyme 2)
- MT1F (metallothionein 1F)
- TMT1A (thiol methyltransferase 1A)
- MT1M (metallothionein 1M)
- LSM5 (LSM5 homolog, U6 small nuclear RNA and mRNA degradation associated)
- LTB (lymphotoxin beta)
- ENO2 (enolase 2)
- F3 (coagulation factor III, tissue factor)
- FOLR1 (folate receptor alpha)
- ITM2C (integral membrane protein 2C)
- SCG5 (secretogranin V)
- SERPINF1 (serpin family F member 1)
- MAOA (monoamine oxidase A)
- DENND2D (DENN domain containing 2D)
- PSPH (phosphoserine phosphatase)
- SDC2 (syndecan 2)
- TSPAN7 (tetraspanin 7)
- CNN3 (calponin 3)
- RHOV (ras homolog family member V)
- ACSL3 (acyl-CoA synthetase long chain family member 3)
- CCND2 (cyclin D2)
- ALDH1A3 (aldehyde dehydrogenase 1 family member A3)
- ME1 (malic enzyme 1)
- SERPINE2 (serpin family E member 2)
- EPHB2 (EPH receptor B2)
- NMU (neuromedin U)
- STEAP1 (STEAP family member 1)
- PLA2G2A (phospholipase A2 group IIA)
- FOS (Fos proto-oncogene, AP-1 transcription factor subunit)

Down-regulated or lower (90):
ADGRG2, ADO, APP, ARHGEF3, ARID4B, BAMBI, BCL6, CCNF, CD24, CDC25A, CDCA4, CDKN1B, CEBPA, CEBPB, CELSR2, CITED2, CLU, CX3CR1, CXCL5, DDIT4, DKK1, DNAJB1, DUSP4, DYRK1A, EFHD1,
ELF1, ESR1, FADD, FOXJ3, FOXO3, FZD7, GAS1, GATA3, HOXC6, IER2, IGFBP4, INSR, JADE2, KLF4, KRT14, KRT23, KRT7, KYNU, LTF, MAPT, MCL1, MED13, MMP7, NCK1, NEDD9,
NET1, NFIL3, NFKBIA, NNMT, NRIP1, PBX1, PEG3, PIK3R1, PLXNC1, RAB11FIP1, RBM15, RHOB, RPP38, RUNX3, SCGB1D2, SCGB2A2, SESN1, SLC30A1, SLC7A1, SMAD3, SOX4, SPEN, SPP1, STAT3, SUV39H1,
TACSTD2, TCF7L2, TFAP2A, TFAP2C, TFF1, TIPARP, TNFRSF1A, TSC22D2, TSKU, USP1, XBP1, ZCCHC8, ZFAND5, ZFP36L2, ZNF217
